Genes Down-Regulated In Myotonic Dystrophy 1 Markes In Human Frontal Lobe GSE68890
Homo sapiens, Enrichr library HDSigDB Human 2021

Study: GSE68890
Set type: gene signatures collected for Huntington's disease research
Resource: https://www.hdinhd.org/

Genes (18):
- ANXA8 (annexin A8)
- RBPJL (recombination signal binding protein for immunoglobulin kappa J region like)
- ANXA8L1 (annexin A8 like 1)
- TMEM255B (transmembrane protein 255B)
- TKTL1 (transketolase like 1)
- NIPAL4 (NIPA like domain containing 4)
- SLC46A2 (solute carrier family 46 member 2)
- ERP27 (endoplasmic reticulum protein 27)
- PLEKHS1 (pleckstrin homology domain containing S1)
- CFAP20DC (CFAP20 domain containing)
- VNN1 (vanin 1)
- CREB3L3 (cAMP responsive element binding protein 3 like 3)
- RHO (rhodopsin)
- ACAD8 (acyl-CoA dehydrogenase family member 8)
- MATN1 (matrilin 1)
- SLC7A3 (solute carrier family 7 member 3)
- PKD1L2 (polycystin 1 like 2 (gene/pseudogene))
- GDPGP1 (GDP-D-glucose phosphorylase 1)
